Set: CRCGN010_HEPG2_24H:A17
Species: Homo sapiens
Database: Harmonizome dataset Carcinogenome Chemical Perturbation Carcinogenicity Signatures
Description: hexachlorobenzene 0.13 um perturbation at 24 h in HEPG2 (Carcinogenome)
Set type: small molecule perturbation
Association: gene-small molecule perturbation associations by differential expression of gene following small molecule perturbation
Measurement: gene expression by L1000 assay

Increased expression (32):
- ABCC5 (ATP binding cassette subfamily C member 5)
- CHMP6 (charged multivesicular body protein 6)
- P4HTM (prolyl 4-hydroxylase, transmembrane)
- E2F2 (E2F transcription factor 2)
- LPAR2 (lysophosphatidic acid receptor 2)
- PRKCH (protein kinase C eta)
- PRR15L (proline rich 15 like)
- CSK (C-terminal Src kinase)
- CGRRF1 (cell growth regulator with ring finger domain 1)
- SFTPB (surfactant protein B)
- NMU (neuromedin U)
- MKNK1 (MAPK interacting serine/threonine kinase 1)
- CARMIL1 (capping protein regulator and myosin 1 linker 1)
- DYRK3 (dual specificity tyrosine phosphorylation regulated kinase 3)
- PPARG (peroxisome proliferator activated receptor gamma)
- HERC6 (HECT and RLD domain containing E3 ubiquitin protein ligase family member 6)
- MAPKAPK5 (MAPK activated protein kinase 5)
- CHN1 (chimerin 1)
- RPL39L (ribosomal protein L39 like)
- C2CD2 (C2 calcium dependent domain containing 2)
- TEX10 (testis expressed 10)
- MEST (mesoderm specific transcript)
- CXCL2 (C-X-C motif chemokine ligand 2)
- CYCS (cytochrome c, somatic)
- GPATCH8 (G-patch domain containing 8)
- DDX10 (DEAD-box helicase 10)
- HMOX1 (heme oxygenase 1)
- GDPD5 (glycerophosphodiester phosphodiesterase domain containing 5)
- HLA-DMA (major histocompatibility complex, class II, DM alpha)
- SNX7 (sorting nexin 7)
- MAPKAPK2 (MAPK activated protein kinase 2)
- SMARCD2 (SWI/SNF related BAF chromatin remodeling complex subunit D2)

Decreased expression (32):
- KDM3A (lysine demethylase 3A)
- HERPUD1 (homocysteine inducible ER protein with ubiquitin like domain 1)
- ZNF586 (zinc finger protein 586)
- ST6GALNAC2 (ST6 N-acetylgalactosaminide alpha-2,6-sialyltransferase 2)
- SLC35F2 (solute carrier family 35 member F2)
- TSPAN4 (tetraspanin 4)
- OXA1L (OXA1L mitochondrial inner membrane insertase)
- ZMIZ1 (zinc finger MIZ-type containing 1)
- NT5DC2 (5'-nucleotidase domain containing 2)
- DNAJA3 (DnaJ heat shock protein family (Hsp40) member A3)
- RGS2 (regulator of G protein signaling 2)
- CDKN1B (cyclin dependent kinase inhibitor 1B)
- PPP2R3C (protein phosphatase 2 regulatory subunit B''gamma)
- FGFR4 (fibroblast growth factor receptor 4)
- CCNB1 (cyclin B1)
- CASP7 (caspase 7)
- NRIP1 (nuclear receptor interacting protein 1)
- YME1L1 (YME1 like 1 ATPase)
- ADI1 (acireductone dioxygenase 1)
- VDAC1 (voltage dependent anion channel 1)
- KIF14 (kinesin family member 14)
- DDX3Y (DEAD-box helicase 3 Y-linked)
- DHRS7 (dehydrogenase/reductase 7)
- MLLT3 (MLLT3 super elongation complex subunit)
- RBM34 (RNA binding motif protein 34)
- MAPK13 (mitogen-activated protein kinase 13)
- LRPAP1 (LDL receptor related protein associated protein 1)
- TBX3 (T-box transcription factor 3)
- ITGB1BP1 (integrin subunit beta 1 binding protein 1)
- CDC20 (cell division cycle 20)
- PPOX (protoporphyrinogen oxidase)
- COL7A1 (collagen type VII alpha 1 chain)
